LSM4
Homo sapiens, Harmonizome dataset CM4AI KOLF21J CRISPRi Gene Perturbation Atlas

LSM4 homolog, U6 small nuclear RNA associated (S. cerevisiae). This gene encodes a member of the LSm family of RNA-binding proteins. LSm proteins form stable heteromers that bind specifically to the 3'-terminal oligo(U) tract of U6 snRNA and may play a role in pre-mRNA splicing by mediating U4/U6 snRNP formation. Alternatively spliced transcript variants encoding multiple isoforms have been observed for this gene. [provided by RefSeq, Nov 2011] (NCBI Entrez Gene Database, 25804)

Set type: gene perturbation
Association: gene-gene perturbation associations by differential expression of gene A following perturbation of gene B
Measurement: gene expression by RNA-seq

Increased expression (45):
- AKAP19 (A-kinase anchoring protein 19)
- FAM162B (family with sequence similarity 162 member B)
- RNASE4 (ribonuclease A family member 4)
- SLC4A10 (solute carrier family 4 member 10)
- CCDC144A (coiled-coil domain containing 144A)
- ZNF285 (zinc finger protein 285)
- MVP (major vault protein)
- ZDHHC1 (zDHHC palmitoyltransferase 1)
- HNRNPA1L2 (heterogeneous nuclear ribonucleoprotein A1 like 2)
- OVOL1 (ovo like transcriptional repressor 1)
- CACNG2 (calcium voltage-gated channel auxiliary subunit gamma 2)
- ALKAL2 (ALK and LTK ligand 2)
- PJVK (pejvakin)
- PSPN (persephin)
- ZNF70 (zinc finger protein 70)
- TMOD4 (tropomodulin 4)
- GOLGA6L10 (golgin A6 family like 10)
- ACTA2 (actin alpha 2, smooth muscle)
- PNPLA5 (patatin like domain 5, triacylglycerol lipase)
- TTLL2 (tubulin tyrosine ligase like 2)
- DLGAP1 (DLG associated protein 1)
- CCSAP (centriole, cilia and spindle associated protein)
- CPM (carboxypeptidase M)
- ANKFN1 (ankyrin repeat and fibronectin type III domain containing 1)
- KCNH1 (potassium voltage-gated channel subfamily H member 1)
- P2RX4 (purinergic receptor P2X 4)
- DNAH1 (dynein axonemal heavy chain 1)
- LCA5L (lebercilin LCA5 like)
- KLK4 (kallikrein related peptidase 4)
- PVALB (parvalbumin)
- BCL2L10 (BCL2 like 10)
- SP8 (Sp8 transcription factor)
- RSPH1 (radial spoke head component 1)
- TTC6 (tetratricopeptide repeat domain 6)
- ANAPC2 (anaphase promoting complex subunit 2)
- ENOX1 (ecto-NOX disulfide-thiol exchanger 1)
- HIPK1 (homeodomain interacting protein kinase 1)
- IPO11 (importin 11)
- WASF1 (WASP family member 1)
- AGBL2 (AGBL carboxypeptidase 2)
- AP1G2 (adaptor related protein complex 1 subunit gamma 2)
- TP53BP1 (tumor protein p53 binding protein 1)
- GON4L (gon-4 like)
- ENPP4 (ectonucleotide pyrophosphatase/phosphodiesterase 4)
- MYO6 (myosin VI)

Decreased expression (55):
PRXL2C EIF2S2 NR4A1 COX17 SLC2A14 LDLRAP1 ATXN7 HES6 AKT1S1 PIGG LTBP3 SUDS3 TMEM115 PYROXD1 CYCS MFSD8 GRAMD4 KYAT3 TXN BIN1 EID2B RPL3 TM9SF1 RPS23 PHF1
POU5F1 GABRG2 YBX1 SLC7A11 PRSS48 SPDYE2 SYN1 CGREF1 HSPD1 TLCD3A CFAP298 LRP3 PPP2CA UCHL1 SLC25A53 NRG1 SAXO2 ITPRIPL1 CHDH ACTR5 RHBDF1 ACTB ARHGEF16 MED11 NME4
RPS28 TMEM240 TMEM276 TTC12 PRRX2
